CDKN1B
Homo sapiens, Harmonizome dataset LINCS L1000 CMAP CRISPR Knockout Consensus Signatures

cyclin-dependent kinase inhibitor 1B (p27, Kip1). This gene encodes a cyclin-dependent kinase inhibitor, which shares a limited similarity with CDK inhibitor CDKN1A/p21. The encoded protein binds to and prevents the activation of cyclin E-CDK2 or cyclin D-CDK4 complexes, and thus controls the cell cycle progression at G1. The degradation of this protein, which is triggered by its CDK dependent phosphorylation and subsequent ubiquitination by SCF complexes, is required for the cellular transition from quiescence to the proliferative state. Mutations in this gene are associated with multiple endocrine neoplasia type IV (MEN4). [provided by RefSeq, Apr 2014] (NCBI Entrez Gene Database, 1027)

Link: https://ncbi.nlm.nih.gov/gene/1027
Set type: gene perturbation
Association: gene-gene associations by differential expression of gene A following perturbation of gene B
Measurement: gene expression by L1000 assay

Increased expression (250):
CA2, DNAJA3, SOX9, ADO, MAP7, CLTB, CXCL12, TSPAN8, TNNT1, FGFR3, IGFBP6, LGALS4, P3H2, HSD17B2, MGLL, VCAM1, RTN2, NT5E, S100A10, KLF4, GULP1, SERPINB5, SLC38A1, SLC26A3, BMP4,
POLDIP2, MALL, RGS13, BMP2, IMPA2, SPINK1, PPL, CXCL14, CA12, PRSS3, SETD5, GAREM1, MED13, ADAM28, BICC1, HOXC6, EPHA2, EGR2, ACAT2, MYBPC1, TUBA4A, RRAGC, RTN4, ACOT7, PDZK1IP1,
CRYAB, LIF, TFPI2, ETS1, IRF8, IL6, EEF1A2, CLU, FA2H, ST14, TGFA, STC1, CDA, SATB2, SULT1C2, DDX21, MYL1, CHST2, SLC3A1, ZG16, MVP, KLF6, SERPINE2, CANT1, USH1C,
NFATC1, PLAAT3, CYP3A5, P2RX5, PDGFA, IPO13, PABPC4, BTF3P11, HMGCS2, BASP1, CALML3, EPS8L1, CTNND2, TST, NCOA3, PSMC5, SLC4A4, EFHD1, CLCA4, DDX42, TM4SF1, ADGRE5, GOT1, YWHAH, GAB2,
DHCR24, KLK10, RABEP2, BAG3, BAMBI, EIF6, CHST15, MYBL2, RNF128, MYOF, HMOX2, PGBD5, CD22, STIP1, L1CAM, SGK1, ANXA11, KLF5, COL9A3, AACS, TSPAN12, CRISP3, DTX4, SORBS3, TNNI1,
SPINK4, GSPT2, MYL11, RHBDF1, PHLDA1, TFF2, TNS3, HSPB3, PXDN, PPP2CA, ADAMTS5, CCP110, CGA, DPP4, QPCT, PTGDS, ELOB, BRD4, CREB3L1, FXYD2, ADCY9, LASP1, AHNAK, DOCK9, KLK6,
FABP7, IER5, VEGFC, SOWAHC, FGFR1, TIMP1, NOLC1, TTN, PAPSS2, PSMC3, ETNK1, EIF5A, DSG3, MALT1, MUC2, CMAS, TAOK3, SUPV3L1, GDF15, MPST, MAP4K4, SERPINI1, OLIG2, KHDRBS3, LRP4,
SMCO4, IL32, AK5, KIF13B, AKAP1, SPINK2, HDAC9, POPDC3, DUSP7, CEBPB, SHB, IL1R2, NCAN, UBE2I, NPY1R, PADI2, HTATIP2, PTPN3, GUCA2A, DUSP5, DDX10, VNN1, SLC7A1, MRPL18, ACTC1,
ADRA2A, ALDH2, CCDC86, PAWR, LRP8, PDGFRA, GCNT3, MELK, DSG1, CX3CR1, TNIP1, CRABP2, EEIG1, TESC, TERF2, PPP1R13B, CCNG2, OBSL1, MYOT, CKM, CAPG, EPHB6, KCNJ16, GHITM, JMJD6,
ENO3, TPD52L1, GTSE1, GSTM3, RND3, GJB3, BLNK, NOP16, LMO2, MYRF, FLNB, COX7A1, KRT1, NRXN2, MMP3, DACH1, SFN, AMIGO2, TBL1XR1, GATM, INHBB, CLDN8, SAE1, COTL1, CBX6

Decreased expression (250):
CDKN1B, LPAR6, CYP4B1, NETO2, LRRC17, HSPB1, SCGB1A1, SERPINF1, ENO2, EGFL6, RHOB, PIR, RPS4Y1, COL4A5, MUC16, F2R, FGG, THBS1, SERPINA1, CNTN1, COG7, MYO5C, CCL4, RNF167, GZMA,
ACOT9, FCGR2A, HMG20B, SELENBP1, AQP9, ID3, CETN2, UBL3, CD163, NEBL, BMI1, FZD6, C1QB, C1QA, TMEM14B, LTF, CSTA, CCL20, HLA-DQA1, KDM5D, CXCL11, ST6GAL1, GCLC, YTHDF1, CSGALNACT1,
CHRDL1, SAT1, CD93, ADH1B, SUB1, FBN2, ST6GALNAC2, WFDC2, IDO1, TBX2, EOGT, MS4A4A, CAV1, SAMSN1, BCHE, ENPP4, GATA2, PLS3, SLC25A14, PRDX4, ACP6, RGS1, GPX1, ATP6V0E2, BCL2A1,
TARDBP, SLC39A8, CD48, GSAP, DRC9, TIMP3, COL21A1, MEIS1, TPM4, PLTP, IFI44L, CRY1, SLC25A24, USP18, EIF1AY, DCAF16, C1orf54, QDPR, TMX4, MEIS2, CCNA2, HOXB2, CD99, GPM6B, CD69,
PSMD10, UFM1, FCER1G, FBLN1, CD320, EFHC2, ACSL1, FCGR2B, CDC42SE1, CFI, LAMB1, ISCA1, GNLY, STEAP1, GCH1, RGS2, RGCC, VSIG4, VTCN1, IFI44, MSR1, SPARC, ELOVL5, SFTPA2, GSDME,
FYCO1, PLEKHB1, CP, AGR2, SKP1, SCNN1A, MECOM, SERPIND1, PRUNE1, LZTFL1, TFB2M, BTN3A2, PTK7, BTN3A1, SEC23A, TNFSF4, SPART, GLUL, DYNLT1, BSG, HLA-DPA1, VWF, CCNA1, CLEC7A, SORBS1,
TIA1, S100B, TMEM231, C5AR1, TYROBP, MARCHF2, SETMAR, PIK3R1, TMEM230, CGRRF1, RFX5, ACOX2, CD14, CALD1, RPL10, GIMAP6, RPIA, MMP11, SAMD4A, RIN2, RIOX2, ESR1, NME5, LAIR1, GNA15,
N4BP2L2, CD40, PECR, STAB1, ARGLU1, IL2RB, GPR65, F13A1, ITIH2, VEZF1, TSPAN13, TMEM14A, PBX1, DDX3Y, NMRK1, GNPTAB, PON2, ADAM9, MPPED2, PPP1CB, RRM2, UCKL1, RGS4, ALDH1A1, DHX29,
MFF, OPN3, APOC2, APOBEC3G, GYG2, GRB10, CLGN, GBP1, SFTPD, CD86, CSRP2, SRSF6, MIA3, MAGEA12, OSTM1, MDFIC, LAMC1, GZMB, EYA2, DEK, ATF1, APOA2, PLOD2, WASHC4, RARRES2,
GIMAP4, MANSC1, CFAP45, CLEC5A, SFTPB, MBNL2, CXCL10, SNX11, SINHCAF, ABCG2, SRGN, LIPT1, IGF2BP3, H2AZ2, NIPSNAP2, GOLPH3L, SRSF5, CCL13, GIMAP5, CCNG1, CD58, LTA4H, MREG, GZMH, IL18RAP
